Organism: Homo sapiens
Source: Harmonizome dataset CMAP Signatures of Differentially Expressed Genes for Small Molecules
Set type: small molecule perturbation
Association: gene-small molecule associations by differential expression of gene following small molecule perturbation
Measurement: gene expression by microarray

Increased expression (98):
- ADAM10 (ADAM metallopeptidase domain 10)
- ARFGEF1 (ARF guanine nucleotide exchange factor 1)
- ARHGEF10 (Rho guanine nucleotide exchange factor 10)
- ATP6V0A1 (ATPase H+ transporting V0 subunit a1)
- ATP6V1A (ATPase H+ transporting V1 subunit A)
- B3GALNT1 (beta-1,3-N-acetylgalactosaminyltransferase 1 (Globoside blood group))
- B3GNT2 (UDP-GlcNAc:betaGal beta-1,3-N-acetylglucosaminyltransferase 2)
- BRIP1 (BRCA1 interacting DNA helicase 1)
- BTRC (beta-transducin repeat containing E3 ubiquitin protein ligase)
- C1orf56 (chromosome 1 open reading frame 56)
- C6orf62 (chromosome 6 open reading frame 62)
- CAPN7 (calpain 7)
- CAPRIN1 (cell cycle associated protein 1)
- CASD1 (CAS1 domain sialic acid O acetyltransferase 1)
- CHD1L (chromodomain helicase DNA binding protein 1 like)
- CLDND1 (claudin domain containing 1)
- DBF4B (DBF4B-CDC7 kinase regulatory subunit)
- DDX3X (DEAD-box helicase 3 X-linked)
- DEGS1 (delta 4-desaturase, sphingolipid 1)
- DPY19L1P1 (DPY19L1 pseudogene 1)
- EIF4G2 (eukaryotic translation initiation factor 4 gamma 2)
- EXOC5 (exocyst complex component 5)
- F2RL1 (F2R like trypsin receptor 1)
- FAS (Fas cell surface death receptor)
- FH (fumarate hydratase)
- FRS2 (fibroblast growth factor receptor substrate 2)
- GLIPR1 (GLI pathogenesis related 1)
- GPM6B (glycoprotein M6B)
- GULP1 (GULP PTB domain containing engulfment adaptor 1)
- HNRNPA3 (heterogeneous nuclear ribonucleoprotein A3)
- IKZF1 (IKAROS family zinc finger 1)
- IRF4 (interferon regulatory factor 4)
- ITPR1 (inositol 1,4,5-trisphosphate receptor type 1)
- ITPR2 (inositol 1,4,5-trisphosphate receptor type 2)
- KCNJ3 (potassium inwardly rectifying channel subfamily J member 3)
- KCNN1 (potassium calcium-activated channel subfamily N member 1)
- KCNN2 (potassium calcium-activated channel subfamily N member 2)
- KCTD20 (potassium channel tetramerization domain containing 20)
- KRIT1 (KRIT1 ankyrin repeat containing)
- LLGL1 (LLGL scribble cell polarity complex component 1)
- LRRFIP1 (LRR binding FLII interacting protein 1)
- MBTPS2 (membrane bound transcription factor peptidase, site 2)
- MCF2L (MCF.2 cell line derived transforming sequence like)
- MCL1 (MCL1 apoptosis regulator, BCL2 family member)
- MELTF (melanotransferrin)
- MMP16 (matrix metallopeptidase 16)
- MTMR2 (myotubularin related protein 2)
- MTNAP1 (mitochondrial nucleoid associated protein 1)
- NCKAP1 (NCK associated protein 1)
- NFX1 (nuclear transcription factor, X-box binding 1)
- NIPSNAP2 (nipsnap homolog 2)
- NNT (nicotinamide nucleotide transhydrogenase)
- NOX5 (NADPH oxidase 5)
- NR2E3 (nuclear receptor subfamily 2 group E member 3)
- NXT2 (nuclear transport factor 2 like export factor 2)
- OSMR (oncostatin M receptor)
- PARD6B (par-6 family cell polarity regulator beta)
- PICALM (phosphatidylinositol binding clathrin assembly protein)
- POFUT1 (protein O-fucosyltransferase 1)
- PRKAG2 (protein kinase AMP-activated non-catalytic subunit gamma 2)
- PRP4K (pre-mRNA processing factor kinase PRP4K)
- PUM1 (pumilio RNA binding family member 1)
- RAB1A (RAB1A, member RAS oncogene family)
- RAC2 (Rac family small GTPase 2)
- RAD51 (RAD51 recombinase)
- RALB (RAS like proto-oncogene B)
- RNF146 (ring finger protein 146)
- RNFT1 (ring finger protein, transmembrane 1)
- RRN3P1 (RRN3 pseudogene 1)
- SCAMP1 (secretory carrier membrane protein 1)
- SCG2 (secretogranin II)
- SCYL2 (SCY1 like pseudokinase 2)
- SGPP1 (sphingosine-1-phosphate phosphatase 1)
- SLC17A2 (solute carrier family 17 member 2)
- SLC35F5 (solute carrier family 35 member F5)
- SLC3A1 (solute carrier family 3 member 1)
- SMAD5 (SMAD family member 5)
- SOAT1 (sterol O-acyltransferase 1)
- SQLE (squalene epoxidase)
- ST7 (suppression of tumorigenicity 7)
- STK3 (serine/threonine kinase 3)
- SYNJ1 (synaptojanin 1)
- TFAP2C (transcription factor AP-2 gamma)
- TFDP1 (transcription factor Dp-1)
- TMEFF1 (transmembrane protein with EGF like and two follistatin like domains 1)
- TMEM212 (transmembrane protein 212)
- TOR1AIP1 (torsin 1A interacting protein 1)
- TRAM1 (translocation associated membrane protein 1)
- TRIM23 (tripartite motif containing 23)
- TRIM36 (tripartite motif containing 36)
- TSC22D3 (TSC22 domain family member 3)
- UTP25 (UTP25 small subunit processome component)
- VAMP2 (vesicle associated membrane protein 2)
- VAMP3 (vesicle associated membrane protein 3)
- VAMP4 (vesicle associated membrane protein 4)
- VWA5A (von Willebrand factor A domain containing 5A)
- ZNF652 (zinc finger protein 652)
- ZNF675 (zinc finger protein 675)

Decreased expression (98):
RAD54L2, CTNNBIP1, NPFFR1, PIGQ, GNG3, KIAA0319L, GSTT1, PTPRU, CRABP1, ANKRD13C-DT, ALOX12P2, ADCY6, TRABD, IFT140, FBXO2, RAB3A, FLJ22184, PLXNA3, ZC3H3, TIMM50, ABLIM3, NBEAL2, TRMT61A, CCDC85C, CORO1A,
LMCD1, ASPSCR1, CUZD1, RECQL4, PILRB, NACA2, ITGA3, PLA2G3, LAMA3, YJU2, RNF220, TPCN1, PDK4, CYP1A1, PMEL, ZNF787, CFAP44, OR7E156P, GRB7, MTERF4, SDC3, AMDHD2, LRRC8E, CRIP1, RPS6KA1,
PTPRCAP, CPSF7, PIM2, APOC4, FAAP100, CDK3, C1QTNF3, AMPD2, ZNF205, LAMP3, CCNO, C5AR2, CISH, MAP3K3, NR1H3, PCDHB3, TRAIP, PCOTH, LOC100286895, ABHD14A, CORO7, TUT1, MAB21L4, SPINK5, ZFHX3,
NRTN, QTRT1, TMEM121, B3GALT4, HMOX1, EGFL7, IL17RA, NOS1AP, NYNRIN, ZNF747, CPED1, GUCY1B2, ZBED1, KMT5A, GADD45G, CA11, ECSIT, DAPP1, PTGES2, C1orf35, GPC3, KRT31, THAP7

Gene set: zalcitabine-4799
